Set: LJP006 HME1 3H-WZ-4-145-1.11
Species: Homo sapiens
Database: Enrichr library LINCS L1000 Chem Pert
Set type: genes differentially expressed after treatment with a drug or compound
Resource: https://clue.io/

Up-regulated or higher (29):
ABCG2, ALDH1A1, BLVRB, C1QA, C1QB, CASP10, CDKN1B, CHI3L1, CRYAB, CXCL12, FABP7, GADD45B, GATA2, H3-3B, HBB, HOXA10, ID2, MOXD1, PEX11A, PLAC8, PLCB1, PPBP, PROM1, RUBCNL, SLC1A1,
STOM, THAP11, TPD52L1, TSC22D3

Down-regulated or lower (64):
- A2M (alpha-2-macroglobulin)
- ADAMTS1 (ADAM metallopeptidase with thrombospondin type 1 motif 1)
- ADO (2-aminoethanethiol dioxygenase)
- AMIGO2 (adhesion molecule with Ig like domain 2)
- AREG (amphiregulin)
- BAZ1A (bromodomain adjacent to zinc finger domain 1A)
- BCL10 (BCL10 immune signaling adaptor)
- BTG3 (BTG anti-proliferation factor 3)
- CAPN2 (calpain 2)
- CD36 (CD36 molecule (CD36 blood group))
- CD9 (CD9 molecule)
- CDC25A (cell division cycle 25A)
- CDCA4 (cell division cycle associated 4)
- CRISP3 (cysteine rich secretory protein 3)
- CXCL2 (C-X-C motif chemokine ligand 2)
- CXCL8 (C-X-C motif chemokine ligand 8)
- DDX3Y (DEAD-box helicase 3 Y-linked)
- DSP (desmoplakin)
- DUSP4 (dual specificity phosphatase 4)
- DUSP5 (dual specificity phosphatase 5)
- DUSP6 (dual specificity phosphatase 6)
- EIF1AY (eukaryotic translation initiation factor 1A Y-linked)
- ENC1 (ectodermal-neural cortex 1)
- EREG (epiregulin)
- FABP4 (fatty acid binding protein 4)
- FOSL1 (FOS like 1, AP-1 transcription factor subunit)
- HP (haptoglobin)
- IER3 (immediate early response 3)
- IL1A (interleukin 1 alpha)
- IL1B (interleukin 1 beta)
- IL1RN (interleukin 1 receptor antagonist)
- IL7R (interleukin 7 receptor)
- JAG1 (jagged canonical Notch ligand 1)
- JUN (Jun proto-oncogene, AP-1 transcription factor subunit)
- KCTD12 (potassium channel tetramerization domain containing 12)
- KRT6B (keratin 6B)
- LAMP3 (lysosome associated membrane protein 3)
- MAFF (MAF bZIP transcription factor F)
- MICAL2 (microtubule associated monooxygenase, calponin and LIM domain containing 2)
- MMP9 (matrix metallopeptidase 9)
- MREG (melanoregulin)
- MYC (MYC proto-oncogene, bHLH transcription factor)
- NAV3 (neuron navigator 3)
- NET1 (neuroepithelial cell transforming 1)
- NR4A3 (nuclear receptor subfamily 4 group A member 3)
- PDGFRA (platelet derived growth factor receptor alpha)
- PER2 (period circadian regulator 2)
- PHLDA1 (pleckstrin homology like domain family A member 1)
- PHLDA2 (pleckstrin homology like domain family A member 2)
- PI3 (peptidase inhibitor 3)
- PLAUR (plasminogen activator, urokinase receptor)
- PTGS2 (prostaglandin-endoperoxide synthase 2)
- PTX3 (pentraxin 3)
- RRS1 (regulator of ribosome synthesis 1)
- SDC4 (syndecan 4)
- SEMA3C (semaphorin 3C)
- SERPINB2 (serpin family B member 2)
- SPINK1 (serine peptidase inhibitor Kazal type 1)
- SPRR3 (small proline rich protein 3)
- TLR4 (toll like receptor 4)
- TNFAIP3 (TNF alpha induced protein 3)
- TUSC3 (tumor suppressor candidate 3)
- UAP1 (UDP-N-acetylglucosamine pyrophosphorylase 1)
- VCAN (versican)
